Organism: Homo sapiens
Source: Harmonizome dataset Tahoe Therapeutics Tahoe 100M Perturbation Atlas
Set type: drug perturbation
Association: gene-drug perturbation associations by differential expression of gene following drug perturbation
Measurement: gene expression by RNA-seq

Increased expression (100):
MAML2, ATXN1, AGAP1, MBNL2, HSP90AA1, GPRC5A, PCBP2, KLHL29, FNDC3B, GRB10, NPSR1, INTS6, APLP2, VEGFA, EHBP1, CTNNB1, CCNY, IMMP2L, ESYT2, ZSWIM6, EEPD1, KDM6A, HNRNPA1, KIF16B, EGLN3,
ARHGAP29, AUTS2, SLCO1B3, SND1, ZNF292, SLCO1B3-SLCO1B7, ERRFI1, TNIK, OGT, PTEN, CYP3A5, ZCCHC7, HKDC1, C6orf62, FAM13A, PTPRN2, CEMIP2, EXOC4, RPS12, KDM4C, PDLIM5, FGD4, RAD51B, FNIP1, ANO1,
ARF4, PTPN14, CRIM1, FOXO3, EYA2, YEATS2, ALG13, FHIP1A, TRA2A, IFRD1, HSPA9, ZFAND3, GTPBP2, TMCC1, FLNB, PPARG, EGFR, SNX13, TEAD1, EZH2, EIF5, SPTAN1, SLC2A1, MED13L, TRPS1,
ARHGAP32, NDRG1, DLC1, MCL1, GLS2, HERPUD1, SLC7A5, RYK, ADAM9, LUC7L3, XYLT1, PRELID2, NABP1, CTNNA1, COG5, BTBD9, STK17A, PHC3, ANXA1, DOCK5, PGM3, NIBAN1, PPP2R2A, HELZ, TBC1D22A

Decreased expression (100):
FGFR2, CEACAM5, HSPA5, GAPDH, HSP90B1, CEACAM6, TMC5, TPT1, H1-0, AGR2, ANXA2, SPTBN1, TMSB10, S100A10, LMO7, EPCAM, RRBP1, CALR, SCD, PTMA, EIF1, B2M, HLA-E, ARL6IP1, ACTN4,
KRT18, CD2AP, S100A6, CD55, TAX1BP1, TM4SF1, LLGL2, MUC17, LOC102724023, TMEM123, IFI27, ATP1B1, EMP1, ACTG1, TNFRSF21, PARP14, PDIA4, HLA-C, RPL35A, IFI6, TMEM45B, PARP4, CALM2, LOC112694756, ST14,
RAB7A, MCU, FTH1, PRSS3, PPDPF, SEPTIN9, RPL19, KPNB1, RNF213, DSG2, DDX5, SLC38A1, HLA-A, CANX, FTL, RPL8, PPIB, GPX2, ROCK2, STAT1, MUC13, XAF1, PDIA3, H3-3B, MYO1E,
YWHAB, RPL34, MKI67, PLSCR1, TMSB4X, INSIG1, RAB1A, SHROOM3, HMGB1, WDR45B, GFPT1, ELF3, RSL1D1, AOPEP, RPLP1, S100A9, RPL23, ARF1, FDFT1, RPS25, S100A11, TPM4, MGAM2, MTUS1, HDLBP

Gene list: Benproperine (phosphate)_KATO III
Benproperine (phosphate) perturbation in KATO III cell line (Tahoe Therapeutics)
